BRD-K03063480_PF-477736_SKBR3_24_h_0.04_um
Homo sapiens, Harmonizome dataset LINCS L1000 CMAP Signatures of Differentially Expressed Genes for Small Molecules

Set type: small molecule perturbation
Association: gene-small molecule associations by differential expression of gene following small molecule perturbation
Measurement: gene expression by L1000 assay

Increased expression (51):
1060P11.3, ACTG2, APOD, ATF3, AURKA, C6orf62, CCL20, CD83, CDKN1B, CSNK1A1, CSTA, EGFR, GDF15, GREB1, H2BC12, H2BC12L, H2BC5, H2BC7, HOPX, ICAM1, IER5, IGFBP5, IKBKE, IL1R1, JUNB,
KIF20A, KRT23, LCN2, MMP9, NFKBIA, OLFM1, PCNA, PEG3, PHGDH, PSMB8, RHOBTB3, SCGB2A1, SERPINF1, SFRP1, SLC5A6, STC2, TBC1D31, TBX3, TFPI2, TGFBI, TIMP1, TNFAIP3, TRD, TSC22D1, TUBB2A,
YKT6

Decreased expression (24):
- CXCL14 (C-X-C motif chemokine ligand 14)
- TOP2B (DNA topoisomerase II beta)
- SSBP2 (single stranded DNA binding protein 2)
- RGS1 (regulator of G protein signaling 1)
- MAGEA3 (MAGE family member A3)
- BMI1 (BMI1 proto-oncogene, polycomb ring finger)
- NREP (neuronal regeneration related protein)
- ELK3 (ETS transcription factor ELK3)
- LAPTM4B (lysosomal protein transmembrane 4 beta)
- ANOS1 (anosmin 1)
- MFAP2 (microfibril associated protein 2)
- SPP1 (secreted phosphoprotein 1)
- HEBP1 (heme binding protein 1)
- FUT8 (fucosyltransferase 8)
- TCF4 (transcription factor 4)
- CPB1 (carboxypeptidase B1)
- PRKCA (protein kinase C alpha)
- SMARCA2 (SWI/SNF related BAF chromatin remodeling complex subunit ATPase 2)
- PAX2 (paired box 2)
- MBP (myelin basic protein)
- PBX1 (PBX homeobox 1)
- APP (amyloid beta precursor protein)
- NEBL (nebulette)
- COL11A1 (collagen type XI alpha 1 chain)
